Set: CRCGN009_HEPG2_24H:K10
Species: Homo sapiens
Database: Harmonizome dataset Carcinogenome Chemical Perturbation Carcinogenicity Signatures
Description: vorinostat 2.5 um perturbation at 24 h in HEPG2 (Carcinogenome)
Set type: small molecule perturbation
Association: gene-small molecule perturbation associations by differential expression of gene following small molecule perturbation
Measurement: gene expression by L1000 assay

Increased expression (433):
FOXO4, DNM1, STX1A, UBE2L6, ALDOC, CBR1, TAC4, POLD4, PLA2G15, CEBPZ, ST3GAL5, LGMN, RPS6KA1, H2BC12, HMG20B, MLLT11, GFOD1, TBPL1, MVP, GNAI2, CDPF1, INTS3, STXBP1, CARMIL1, NR1H2,
ZDHHC6, CORO1A, FCHO1, ABHD4, LSR, TIMP2, SKIC2, DUSP6, DFFA, NUCB2, TMEM50A, HLA-DMA, PRKCD, TCEA2, CCND3, AMDHD2, STXBP2, ZMIZ1, COG7, NIT1, TNFSF9, TBC1D10C, TERF2IP, HMOX1, CGRRF1,
CALM3, RSU1, HERC6, MYC, KIF5C, ARFIP2, TRAPPC6A, BNIP3L, TIAM1, UBE3C, ZFP36, VAT1, TXNRD1, ZNF646, ICAM1, CYCS, GET3, GRN, CYB561, BBC3, FKBPL, ID2, CAB39, DDB2, ALAS1,
CLDN6, CNPY4, NR3C1, MCOLN1, RBKS, TIPARP, HDAC5, ANO10, CCDC71, BAMBI, HLA-E, CIAO3, TLE6, PIH1D1, MALT1, ATG2A, IGFBP3, SETD3, CCDC92, GSTP1, ELAVL3, ZCCHC14, DYRK3, MTMR14, NUDT9,
RPS6KB2, AARS1, PIM2, PTPN1, DRAP1, CYTH1, RAB11FIP1, TMCO1, COG2, DDOST, UNC93B1, SCPEP1, IQCC, STAT3, SETD1A, CLEC16A, TCF15, TNFRSF13B, STIMATE, GPR162, BACE2, PDE6D, MNAT1, TNFSF12, SLC50A1,
RBBP5, SCYL3, SHC1, RAC2, STUB1, GNG7, LIG4, SDK2, CYP11B2, PPARD, TM9SF2, THSD7A, MYO9A, TLK2, MLEC, IGF1R, NPR1, TWF2, NFKBIL1, ARHGEF3, RND1, RGN, ATP6V1E1, ABHD6, SNAPC2,
ARL3, FURIN, CDKN2D, APBB1, EPHX1, BORCS6, PPP4C, SYP, PAIP2B, YPEL5, INTS5, EFNA3, EPN2, CYP17A1, RAB3A, CASP9, EIF3I, SNAP29, ASB6, DENND2D, KIFC3, ZNF205, SLC25A44, SEMA6C, ERI3,
DYNC2I1, GM2A, SHARPIN, PIK3R2, KLHDC3, H2BC5, ING1, SPEG, PCSK1N, SIX1, CYP2A13, KCTD17, ARMCX4, ROGDI, HEXIM1, GNS, KHDC4, SLC25A4, ARVCF, ZBTB22, DOHH, SIGIRR, ABCF3, ENPP4, ATP6V0A1,
PECR, SLC35A3, SCARB1, FBXO2, DAG1, RTN2, PICK1, PPP1CA, CCP110, TTC1, NME7, TMED10, H2AC6, PHF1, MAP7, TREM2, DUX4, MYO5A, H1-2, GOLGB1, TRIB1, AKAP8, PTP4A3, IP6K1, SLC12A9,
CPM, EVX1, NCOA3, TUBA4A, FBXW7, IFI6, LRPAP1, UNC13A, CDIPT, SFTPB, GPATCH8, GPC4, ADGRD2, LEMD3, GNB5, CELF3, H2BC4, RUVBL1, ZMAT3, MAPK3, GDAP1L1, SSTR3, GABARAPL2, DOK7, MACO1,
DOK4, PLPPR2, USP6NL, CDKN2B, ATP6V0B, PLCH2, ACP5, ACBD4, GLRX, LIAS, CYTH3, LIN37, TARBP1, EGR1, COPB2, PBXIP1, DNAJB1, MAPK8IP2, ORMDL2, FAM110D, YTHDF1, RB1CC1, MPPED2, ARHGAP17, AP2S1,
PSMB8, H2BC21, EIF3CL, HDAC7, SLC13A2, CATSPERH, ARPIN-AP3S2, MTCH1, AMN, ARHGEF18, PTK2, ACOT8, CHST8, RBM12B, MXI1, CAP1, HESX1, NPTN, BCKDK, RNF167, SGMS1, LRP10, DACH1, RNF25, PCDH1,
DTX2, PPP2R5B, SAP30L, NELL1, PPP1R16B, ELOB, ATP6V0C, ERCC2, PTMS, PRUNE1, BCAM, ROM1, CDKN1C, NECAP2, UPF2, FAT1, PSMA5, AAMP, CFB, CTR9, SPI1, ATP6V1D, GTF2F1, ATP6V0D1, CYP21A2,
CD81, IFIT1, AP2M1, ABCB8, RAP1B, ZNF34, UGDH, TOLLIP, H2AC19, GIPR, ANKZF1, FUT7, GNA11, CDA, FRMD4B, STX5, GRINA, RASAL2, YY1AP1, OSTF1, DCAF10, CDK5R2, PIK3R4, NGF, TARS2,
SEPHS2, TNFSF10, BPHL, MAST3, MEF2C, DDN, HSD17B14, NLGN3, NOSIP, LTA4H, ZNF394, RASGRP2, CLTC, DKKL1, GRB14, TNF, RAPGEF2, CCL3L3, MADD, KRT3, RUVBL2, TGFB1, IER2, PTPN12, FRS2,
OPTN, BCAS4, ABCB6, TOR1B, DHDDS, PPP2R5A, ACE, LMO2, AASS, PSMD9, CIC, GET1, INPP1, KCTD13, RPS6KB1, SLC38A6, ATP6V1B1, NPY, MORN1, FPGS, FABP3, NAPSA, IER3, PSME1, FABP2,
RRAS, FASTKD5, GCDH, TDRD7, TMEM59L, SHOC2, TUFM, ISG20L2, PIAS3, RNF170, RNF40, DDX10, OSER1, POMC, SSR3, HS3ST2, IER5, PAOX, TSHZ2, MYLIP, KDM5A, SF3B4, GRWD1, MEF2D, GSTZ1,
PPFIA3, FHIT, H2BC9, TUBB2B, CRYM, SYT12, CAMK1D, WDR47

Decreased expression (430):
SLC5A6 RPIA ADI1 PSMG1 CD320 GLOD4 ISOC1 FAIM STAP2 CNDP2 KEAP1 PLOD3 NUP85 PGM1 POLE2 FOSL1 TCTN1 TRIB3 CHEK1 SUV39H1 LDHD SCCPDH CCNA2 SLC35F2 MRPS2
SACM1L LOC124907782 PLEKHJ1 RRAGA CRELD2 DPH2 PCBD1 PLK1 NFKBIA TMEM109 HMGA2 SPAG7 DCK TLR4 TLCD3A CDK1 PPP2R3C CASP7 TCERG1 UBE2C PCCB ERBB2 SOAT2 CDK4 PHF2
PROS1 ITGB5 ST6GALNAC2 SLC25A13 TMEM97 LRRC41 MAPK13 MYBL2 CCDC86 SQOR TATDN2 MELK GTPBP8 BUB1B SPAG4 NNT ECH1 DCTD ITGAE MRPS16 KLHL21 CDC25A CCNB2 HMGCR CRYZ
NCK2 PPARG FOXM1 TPM1 TIMM9 OXA1L SLC35B1 TSPAN6 MRPL12 DEPDC1 MRPS7 KIF15 ASGR2 FXN ACOT2 POLR2I STAMBP SUMO4 BIRC2 LSM5 FANCG NUP88 SPC25 SCUBE2 LSM6
PPIC ACOD1 DNAJA3 HMGCS1 USP22 RPH3AL SOX4 ANXA7 HADH KIF11 EXO1 ZNF274 TFDP1 SKA1 SENP6 TTK FBXO7 SYPL1 GNPDA1 CCNB1 BIRC5 LMNB1 PARPBP GALE NEIL3
RAP1GAP MCM10 TTC19 SPATA20 TRIP13 DENND4B RFC3 VDAC1 RCC1L SLC25A46 PPP1R8 PLK4 SREK1 TDP1 SLC25A2 MED22 PROSER1 UFL1 IDE TIMCC NUP54 CASC3 CNPY3 CHPT1 AURKB
MTMR2 SEC23A CPNE3 ACYP2 ABL1 FANCC KIAA1549L SORD NCAPH CLUH CMPK1 MAD2L1 MRPL19 PSAT1 GTPBP6 CDC25B POLK QTRT1 ENOPH1 PCK2 AURKA ANP32B CDCA8 PTPN3 POLE
FBXO5 HILPDA NRIP1 CCNJ FXYD3 ZMYND11 PIGZ VAV3 C2CD2 LRRC61 NDUFB2 ASPSCR1 MRPL58 ACADM PXMP2 KRT13 RELB MARCKSL1 NSMAF RPL3L SEPTIN8 ZNF586 TEAD4 PCNA DTL
MICALL1 SMC4 ZIM2 PHKA1 ZBTB35 CPT1B ALDH18A1 PUF60 RBFA TIMELESS BAZ1A AEBP1 MYO19 MAPKAPK5 TSPAN4 COX10 VCAN CRTAP NGRN ALDH5A1 PRPSAP1 CHAF1B OXCT1 PFAS ACOX1
WDR77 GUF1 KIF4A TMED5 CSK ANKRD44 AP4M1 CAPN15 MYD88 HEBP1 VRK2 AASDHPPT MADCAM1 NOP14 LRIG1 TCEAL4 NR2F6 HDDC2 LHX3 SLC2A8 ECHDC1 HRC KANK1 PIGK DUS1L
CERS1 KRCC1 RXYLT1 BNIP3 TMEM101 FERMT1 SYNCRIP ERBB3 HSPD1 DSCC1 EXOSC8 SARS2 GTSE1 IBTK CDC6 RABL6 NAT9 FDFT1 MYL1 MRPL39 PSMB10 XRCC3 KIF18B POLA2 PPIP5K2
RBL1 ETFB MPDU1 THOC1 POLR1G BORA CDT1 ACAA1 PAICS HEATR1 COL6A3 ADORA2B TOP2A NSDHL FOXE1 LANCL2 ITPRID2 PHF10 MYBPC1 DUSP3 NDC1 BUB1 LAGE3 SRMS PTPN7
F5 IPO5 DLAT ELAC2 TET3 CLEC5A GINS3 TSHR HJURP CD99 ACO1 MED24 LOC100652777 DSG2 FIRRM ATF5 RFC5 DHRS2 DNAJC9 ATXN10 MLH1 RYR3 FHIP2B ZNF215 CASQ1
SRPX CHAF1A TERT IRAK1 MANEA RWDD2B CARS2 SLC25A38 GNG5 CENPA PTS SLC2A1 NUP62 TNNT3 EPB41L4B ERO1A TROAP NLRX1 PPIF SLC7A5 XPO7 POLA1 MCTP2 SPIN2B HMMR
ZNHIT6 ENDOG F8A2 DTD1 ANAPC1 UPK1B ADTRP CKM INPP5E SLC20A1 TSKU LRRC40 CDC7 TYK2 MTHFD2 USP13 NIPSNAP3B WDHD1 CPNE2 RNF146 ABHD14A CASD1 SH3TC2 ENTPD6 APOBEC3A_B
ZBED1 ITIH2 TAS2R4 VIL1 LYRM1 NEK3 MORC4 MCM7 DUOX2 DCAF17 CHD1 RXRG MED17 WARS2 UGT2B17 CA9 DPP3 RBM15B C1QBP MRPL35 NFU1 PLS1 NSD2 ARL14 ZC3H14
NOX1 UFC1 CNTRL EMC6 PTCD3 ZWINT TTR PIGP SHMT2 TNFSF18 GINS2 REEP5 PHF14 NENF OIP5 ZCCHC8 DERA RAD54L TRAF1 TTLL12 LPGAT1 GPX2 TMEM43 NETO2 B4GAT1
ENO3 HTR1F FUT4 CLN6 GML
